# GSE67266 2 V 3 ETOPOSIDE MOUSE

Organism: Mus musculus
Source: Enrichr library RummaGEO DrugPerturbations 2025
Set type: genes differentially expressed after treatment with a drug or compound
Resource: https://rummageo.com/

Up-regulated or higher (11):
- Col6a6 (collagen, type VI, alpha 6)
- Epha3 (Eph receptor A3)
- Ctse (cathepsin E)
- Pax3 (paired box 3)
- Dlk1 (delta like non-canonical Notch ligand 1)
- Wdfy1 (WD repeat and FYVE domain containing 1)
- Ctnna2 (catenin alpha 2)
- Lhx8 (LIM homeobox protein 8)
- Col19a1 (collagen, type XIX, alpha 1)
- Grid2 (glutamate receptor, ionotropic, delta 2)
- Nnt (nicotinamide nucleotide transhydrogenase)

Down-regulated or lower (8):
Bmp5, Ddit4, Gpc1, Mapkapk2, Mapkapk3, Pafah1b2, Parp3, Rpl29

Study: GSE67266
